meclocycline-4982
Homo sapiens, Harmonizome dataset CMAP Signatures of Differentially Expressed Genes for Small Molecules

Set type: small molecule perturbation
Association: gene-small molecule associations by differential expression of gene following small molecule perturbation
Measurement: gene expression by microarray

Increased expression (99):
- DEDD (death effector domain containing)
- BICDL1 (BICD family like cargo adaptor 1)
- HPS4 (HPS4 biogenesis of lysosomal organelles complex 3 subunit 2)
- DMTN (dematin actin binding protein)
- BLTP3B (bridge-like lipid transfer protein family member 3B)
- ADGRG1 (adhesion G protein-coupled receptor G1)
- CDK5R1 (cyclin dependent kinase 5 regulatory subunit 1)
- MAST3 (microtubule associated serine/threonine kinase 3)
- SKP2 (S-phase kinase associated protein 2)
- NUCB1 (nucleobindin 1)
- ICAM1 (intercellular adhesion molecule 1)
- CNTNAP1 (contactin associated protein 1)
- SLC67A1-AS (SLC67A1 antisense RNA)
- LIG3 (DNA ligase 3)
- TPMT (thiopurine S-methyltransferase)
- SEMA3F (semaphorin 3F)
- LMNA (lamin A/C)
- KIT (KIT proto-oncogene, receptor tyrosine kinase)
- PTHLH (parathyroid hormone like hormone)
- HOXB2 (homeobox B2)
- OPRPN (opiorphin prepropeptide)
- KLHL22 (kelch like family member 22)
- TEF (TEF transcription factor, PAR bZIP family member)
- ATP2B4 (ATPase plasma membrane Ca2+ transporting 4)
- HOMER3 (homer scaffold protein 3)
- MYOF (myoferlin)
- SCN11A (sodium voltage-gated channel alpha subunit 11)
- DOCK6 (dedicator of cytokinesis 6)
- PCNX1 (pecanex 1)
- BAZ1B (bromodomain adjacent to zinc finger domain 1B)
- HOXD11 (homeobox D11)
- DOK4 (docking protein 4)
- PCDHA5 (protocadherin alpha 5)
- TRIM29 (tripartite motif containing 29)
- EGFL7 (EGF like domain multiple 7)
- ELOVL2 (ELOVL fatty acid elongase 2)
- KCNH2 (potassium voltage-gated channel subfamily H member 2)
- PLEKHS1 (pleckstrin homology domain containing S1)
- VAMP5 (vesicle associated membrane protein 5)
- GPER1 (G protein-coupled estrogen receptor 1)
- CSNK1E (casein kinase 1 epsilon)
- AQP3 (aquaporin 3 (Gill blood group))
- NMT1 (N-myristoyltransferase 1)
- MT1F (metallothionein 1F)
- CEP135 (centrosomal protein 135)
- DVL3 (dishevelled segment polarity protein 3)
- KMT2A (lysine methyltransferase 2A)
- CSNK1G2 (casein kinase 1 gamma 2)
- GRM1 (glutamate metabotropic receptor 1)
- FAM131A (family with sequence similarity 131 member A)
- CCDC40 (coiled-coil domain 40 molecular ruler complex subunit)
- DGAT1 (diacylglycerol O-acyltransferase 1)
- NPY4R (neuropeptide Y receptor Y4)
- BMP1 (bone morphogenetic protein 1)
- NOS1AP (nitric oxide synthase 1 adaptor protein)
- FOXG1 (forkhead box G1)
- C8ORF60
- SMARCA2 (SWI/SNF related BAF chromatin remodeling complex subunit ATPase 2)
- PLAU (plasminogen activator, urokinase)
- GSTA4 (glutathione S-transferase alpha 4)
- HERC4 (HECT and RLD domain containing E3 ubiquitin protein ligase 4)
- CLEC3B (C-type lectin domain family 3 member B)
- RNASE1 (ribonuclease A family member 1, pancreatic)
- PVR (PVR cell adhesion molecule)
- APOLD1 (apolipoprotein L domain containing 1)
- CD8A (CD8 subunit alpha)
- CDK13 (cyclin dependent kinase 13)
- SLC16A3 (solute carrier family 16 member 3)
- RAD51 (RAD51 recombinase)
- LMAN1 (lectin, mannose binding 1)
- NF2 (NF2, moesin-ezrin-radixin like (MERLIN) tumor suppressor)
- MMP16 (matrix metallopeptidase 16)
- DST (dystonin)
- MBD2 (methyl-CpG binding domain protein 2)
- GK3 (glycerol kinase 3)
- PCOTH (prostate and testis expressed opposite C1QTNF9B and MIPEP)
- PRKCH (protein kinase C eta)
- ASPH (aspartate beta-hydroxylase)
- OGFR (opioid growth factor receptor)
- KPNA5 (karyopherin subunit alpha 5)
- PIP5K1A (phosphatidylinositol-4-phosphate 5-kinase type 1 alpha)
- GAMT (guanidinoacetate N-methyltransferase)
- IFNA14 (interferon alpha 14)
- CCNG2 (cyclin G2)
- HFE (homeostatic iron regulator)
- TRPV4 (transient receptor potential cation channel subfamily V member 4)
- FGFBP1 (fibroblast growth factor binding protein 1)
- CCNO (cyclin O)
- PRB3 (proline rich protein BstNI subfamily 3)
- FLOT1 (flotillin 1)
- TBXT (T-box transcription factor T)
- CNN1 (calponin 1)
- ELL2 (elongation factor for RNA polymerase II 2)
- RAB6A (RAB6A, member RAS oncogene family)
- SFTPC (surfactant protein C)
- TRAFD1 (TRAF-type zinc finger domain containing 1)
- DOCK5 (dedicator of cytokinesis 5)
- IFIT1 (interferon induced protein with tetratricopeptide repeats 1)
- DNAL4 (dynein axonemal light chain 4)

Decreased expression (99):
ACADSB, ZNF668, EAF2, TRABD, PLEKHB1, OTUD3, C5AR2, TAF15, ZNF571, PCTP, DNAJA4, ZNF747, TCHH, PRICKLE3, PCSK7, ERMAP, AMT, TLN1, EHHADH, TRAIP, CD83, DENND4B, REPS2, ALPK1, PLCD1,
SRPX, WFDC2, SP1, LRP2, GEMIN8, MAFB, MAMLD1, DNAJC24, ZNF778, SEMA4A, TBC1D17, LYRM9, THBS3, ALCAM, FGD6, TMEM53, MVD, CYP26A1, TAOK1, SLC38A12, IFI6, THUMPD2, GFOD1, CA5BP1, CHST7,
GFPT2, ARID3B, METTL16, GABPA, MRPL52, ZDHHC14, PRODH, IL17RB, KLHL26, HSPA1L, ITGA5, GNAZ, SIX1, TNS3, URB2, PLEKHA6, POLL, METTL22, UCN, RBM41, H2AC18, AKAP12, GPATCH2, PRELID3A, TMEM212,
B4GALNT1, ZNF750, ZNF329, ZNF37BP, SYCP2, SLC47A1, EGLN3, MICAL3, ITGA10, RFTN1, S100A4, BMP15, SMCO4, POM121, HOXC5, ZSCAN26, RNPEPL1, LOC730101, XK, CA11, ATP8B2, GPR157, KREMEN2, RLN1
